# CPC003 HA1E 24H-hinokitiol-10.0

Organism: Homo sapiens
Source: Enrichr library LINCS L1000 Chem Pert
Set type: genes differentially expressed after treatment with a drug or compound
Resource: https://clue.io/

Up-regulated or higher (146):
CDC42EP1, CRBN, CTTN, RAD50, CMAS, ANK1, ETF1, KDM4A, PPP3R1, TXNRD1, DPF2, ITCH, UBR7, FZR1, BNIP3, ZWINT, RTN3, KRIT1, ARHGAP19, PLPBP, CYP1A2, AOX1, LMO4, IL20RA, ABCA4,
ADRA1A, RELB, CDH3, LOC100505650, PRPF18, MDN1, GATA1, SYTL2, CLCNKB, NRXN2, NPM3, KCNJ5, LSM14A, CEP76, CYP2E1, IGHMBP2, TADA3, H2BC8, CXCL2, SIGLEC8, CTNNAL1, INTS9, IL16, KAT8, HUNK,
IFT81, COCH, SEC63, ATN1, WASHC3, ZBTB24, LHX3, NPHS1, PLCE1, DNMT1, SYNRG, TAF7L, ITGB1BP1, PRNP, PPFIBP2, CA4, PTN, WSB1, SPICE1, FOXM1, HTR3A, LAMP2, YME1L1, TDRD3, GABBR2,
OASL, CD84, OSBPL7, TBC1D1, RNF167, PDGFRA, ARHGEF12, TIMP3, PATJ, NPM1, XPNPEP1, MARS1, KIR2DS5, EPHX2, PAX4, PPP6R1, ADCYAP1, MTF2, TCP11L1, FERMT2, PPP2R5C, KDM5B, ARSD, ITGA4, TJAP1,
NOX4, PPP2R5D, GDF10, IFT122, CPD, HAVCR1, PUS7L, HUS1, SPIDR, MPZL1, NR4A2, APOE, PSMD10, LOC145678, CACNA1G, DTNA, KCNJ12, LIMCH1, ACTL7A, PUM3, P2RY13, GHR, BBS9, MEAK7, IMPG1,
MACO1, NR3C1, PID1, ITSN1, CXCR4, TCP10L3, KIAA0894, SNX11, MOG, SULT1E1, HDAC6, MPP3, SFRP1, GUF1, CDX1, ABCC6, CFH, TAPBPL, LETM1, PCBD1, IL17RC

Down-regulated or lower (124):
CCL18 ATP4A DENR HLF CDH2 ARID5B CPS1 GTSE1 CAPRIN1 COL8A1 CREM FAM50A CDC14A CDK5RAP3 SMNDC1 ANK3 CIB2 OXCT1 ATP6V1D BLOC1S1 HEBP1 ADCY2 CEBPE PVRIG MYDGF
FASN HROB FKBP4 ATG3 DSCR4 CSH1 CACNB1 HCG4 PRB1 PXN NOSIP CD86 EML3 CYP2A6 LYRM1 PSMC6 C6orf62 ELAVL4 AKAP1 BABAM2 SLC39A4 ESRRA ASB1 NOP14-AS1 KCNJ5
CHRNA3 AKT3 CENPM MYL9 CACFD1 AMIGO2 KYAT3 BMP10 CD59 COL11A2 EHMT1 GULP1 CAMK1G TIMELESS TBC1D9B CPS1-IT1 CAPNS1 DNAJC4 SPAG7 ZNF862 NUP133 TMED10 RPN1 ARHGEF9 BAD
PTGS1 SIRT5 PTK2B TOP2A DPYD CYB561D2 FNDC4 DHRS2 HHEX DPT KNOP1 THAP11 EGFR DNPH1 SEC22B DKK3 CD7 IGL RNMT USP14 GTF2E2 BLNK AP1M2 CALR NIBAN1
CELSR3 CASP2 CCL5 ARHGAP25 DSG2 ZNF91 ELP5 IKBKB TIPARP C14orf93 HCN2 CEP135 AIMP2 FDFT1 RECK ACSBG1 CETN3 CACNG4 TOR1A GPX1 DKC1 DPY19L2P2 ETV4 GGA1
